LYN
Homo sapiens, CM4AI KOLF21J CRISPRi Gene Perturbation Atlas, Harmonizome

Up-regulated genes (279):
A1CF, AADACL4, ABCD2, ACE2, ADAD2, ADAM21, ADAM7, ADAM8, ADGRD1, ADGRG1, ADH1A, ADORA3, ADRB2, AGK, AGPAT3, AMN, AMT, ANKRD2, ANKRD60, ANO3, APLN, APOC4, APOF, APOL6, AQP1,
ARHGAP20, ASCL5, ATP2B2, B4GALNT1, BANF2, C11orf87, C18orf63, C1orf105, C1orf216, C2orf80, C5orf46, CABS1, CACNG1, CALML6, CAMP, CARD6, CCDC187, CCDC190, CD274, CD2AP, CD8A, CD8B2, CDH17, CDK12, CDK3,
CELA2A, CFAP45, CFB, CFP, CGB2, CGB7, CHRNG, CHST5, CNEP1R1, CORO7, COX7A1, COX7B2, CPED1, CPLX1, CRIP1, CRYBA1, CRYGB, CTSF, CXCL1, CXCR6, CYP2C19, CYP4A22, DRC5, DROSHA, DSC1,
DUSP8, EBF2, EGR2, ENDOU, ENPP3, ESR1, ESYT2, EXOC1L, FAM161B, FATE1, FCMR, FECH, FETUB, FGF16, FRMPD2, FZD1, GAD1, GARIN1A, GDNF, GFI1, GIMAP4, GJA10, GLUL, GML, GNA15,
GNG8, GNLY, GOLGA6A, GOLGA8R, GP1BB, GREP1, GZMM, H2BK1, HACD4, HCRTR2, HDGFL3, HEY1, HHIPL2, HLA-DMB, HPCAL1, HS1BP3, HUS1B, ICAM2, IL25, INSL4, ISL2, ITGBL1, ITIH6, JAML, KCNA5,
KCND3, KCNJ15, KCNJ9, KIF12, KIF19, KIF3A, KLHL34, KLK7, KLLN, KLRF1, KRT15, LCN1, LHX1, LMX1A, LOXHD1, LRRC71, LRRC74B, LRRIQ4, MAEL, MAGEB1, MAGEB17, MAP3K7CL, MARCOL, MERTK, MILR1,
MIPOL1, MMP3, MMS22L, MOGAT3, MORC3, MOS, MPHOSPH6, MRPL1, MST1, MTNR1B, MUC13, NACA2, NEU4, NGB, NID2, NKAIN3, NPB, NPBWR1, NPHS2, NPIPB8, NTN3, NTRK2, NXPE1, OR2A14, OR2AT4,
OR2D2, ORM2, OSGIN1, P2RY2, PADI6, PAGE4, PAX5, PBOV1, PCDHAC2, PDCD11, PDE1B, PDZD9, PGBDF, PGGT1B, PGR, PI16, PI4K2A, PJA1, POTEF, POU2AF2, POU3F2, PRDM1, PRR18, PRSS54, PSORS1C1,
PTX3, RAB11FIP1, RAET1E, RASA4B, RELCH, REN, RIIAD1, RNF133, RNPC3, RRAGC, RS1, RTCB, RUFY4, S100A2, SARS2, SCML4, SEH1L, SHCBP1L, SIAH3, SLC1A2, SLC22A16, SLC22A25, SLC23A3, SLC25A27, SLC6A17,
SLCO6A1, SMPD1, SMYD5, SNX31, SPATA31H1, SPDYC, SPDYE6, SPINK9, SSTR5, STAU1, TBC1D3L, TBXA2R, TCAF2, TCAP, TEX29, THAP8, TIGD3, TM4SF20, TMEM114, TMEM161A, TMPRSS12, TMUB2, TPPP2, TRAF3IP3, TRAPPC3,
TRIM46, TSG101, TSPYL6, TTC24, TTC36, TTLL4, TTYH2, UBA7, UCN, UNC5D, UPB1, VPS28, VPS52, VSIG10L2, VSIR, WDR20, WDR87, WFDC6, WIPF3, ZC3H11B, ZMYND15, ZNF132, ZNF143, ZNF148, ZNF208,
ZNF367, ZNF525, ZNF683, ZSWIM8
